# CPC006 PC3 24H-mln2238-10.0

Organism: Homo sapiens
Source: Enrichr library LINCS L1000 Chem Pert
Set type: genes differentially expressed after treatment with a drug or compound
Resource: https://clue.io/

Up-regulated or higher (228):
GRM1, RFC5, ERG, CCNC, CACNA1I, AK2, ABRAXAS2, ATP5MJ, BFSP2, DPM2, HLF, EML3, ATP5F1D, GNG13, BEX4, OGFOD3, UBQLN2, ABO, ADH5, ATP6V1E1, AKAP9, TOMM70, HOMER2, RABL6, ARHGEF6,
DSTN, CYB561, NUDT7, HSPG2, ANKRD17, ASIC2, MARCKS, FOSL2, NREP, ANXA11, EDEM3, C2orf42, RPA1, CALM3, PSMD9, HMX1, BAP1, TMEM97, WSB2, MPIG6B, LINC00115, GCFC2, POLD4, TKFC, SOX4,
ESR1, RGS5, CORO1A, EMC7, IGHM, GABRB3, BSPRY, RER1, TSKU, CEP72, CALU, MATR3, RAB5A, PRCP, EPHX2, OGG1, NPEPL1, FBXL12, DDX28, EGFR, CCKBR, HOXD1, HNF4A, GALNS, ATP2B2,
NQO2, HNRNPAB, HEBP1, BATF, CACNG5, ARHGAP33, WASHC3, KCNF1, PTPN21, FBL, RITA1, FAM168B, DSG2, DBH, ANKRD10, ERLIN1, ATP1B2, PTPRF, PKP3, ADCYAP1, ARHGAP35, NPR2, CAPZA2, UBE2C, BRCA2,
GULP1, APOE, CDH6, TAF4, ARG2, UBTD1, CTBP1, GPR135, REEP5, CRKL, CFH, EN1, CACNA1D, AP1S1, DUT, GPR107, COPZ2, HLTF, AKAP8L, TBC1D1, SMYD3, ATP1A1, REG1CP, PHGDH, RREB1,
G6PC2, ARC, AVEN, HADHA, PMVK, CNTN1, ITGB5, DYNC1LI1, CCDC59, PKLR, HIGD2A, GTF2E2, GUCA1A, NRP2, DNAH6, LOXL1, BRS3, DYRK1B, ANXA4, CEP104, MIS18A, DCAF11, FNBP1, GK2, HSP90B1,
COX7C, MAP3K7, COL1A1, CCND1, WNT7A, VWA7, IGSF9B, POLE2, NOX4, CLDN7, CPA2, TCP10L3, RRAGA, REEP4, HNRNPF, CACNG4, BCL10, DICER1, NRXN2, HIGD1B, CYP2R1, CHD8, SMNDC1, CHML, TGFB2,
C11orf71, CCND2, LAMB4, ABCD3, PRDX1, PSTPIP2, LAP3, IDUA, HBB, TFDP2, CACNA1B, GRIK1, BBX, APOOL, MELK, ATG9A, PAGR1, CDH15, KRT5, BTN2A2, PAK2, CCL25, AP1S2, EPOR, NUSAP1,
CD44, NABP1, FHIP2B, HNF4G, HFE, ZNF512B, CCND3, PTK2B, SPACA9, CDC42, CBX3, RFPL2, C5, SLC35A1, HSPH1, PXDC1, VCAM1, PHKB, DSN1, CORIN, ARID5B, CAPN10, PWP1, RAP2A, HIVEP1,
AP2S1, AKR1B1, CDHR1

Down-regulated or lower (211):
BHLHE40, GABRR2, HFE, RASGRF1, EGFR, COPB2, AURKA, CCDC28B, GRK3, NPRL3, HAND2, PSME2, ADD3, ATF1, DNM2, PSMG1, CLINT1, FZD1, COPS8, CD47, COPS7B, IKBKB, CHIC2, CHRNG, HGF,
GZMK, APPBP2, LAGE3, FCER2, RAC2, GRN, CARD10, ADAR, IGFBP6, GIPC1, OXSM, BLNK, CDK4, APEX1, CDC14B, TRIM2, CHN2, ABCD1, BLMH, DIRAS3, LINC01565, PTPN21, PCM1, TEX264, PRPF18,
MYL9, KIAA0319L, EPB41L1, RPS6KA1, CLDN18, ELF4, FXYD6, KCNK15, ADAM20, DICER1, ACTB, RUVBL1, INF2, CTAG2, FADS1, ASMT, WASF3, ECPAS, ABCA6, ATP5MG, ACSBG1, P2RY14, ZZEF1, AMACR, LSR,
CALD1, CHL1, ITSN2, ALG12, BMP7, BCL6, POLR2K, CCL5, ZNF783, TAT, HNRNPL, NUP133, GFI1B, C2, ABHD5, HESX1, ALX3, PLPP3, DCK, HSD17B12, ANAPC5, BLOC1S1, CPNE6, ZYX, CACNB2,
ZSCAN12, CTNNA1, GABRP, DAXX, FERMT2, ADCY9, DDR1, ARHGDIB, H2BC5, ERAP1, CDKL3, GAS2L1, GPD2, ACTL7A, ATP5MJ, KARS1, ATP6V1D, DLEC1, ANXA2P3, CD209, ZSCAN16, KYAT3, GRIN1, TATDN2, NENF,
GTF2A1, TACC2, ADAM5, AMD1, CDK5RAP3, ACRV1, KDSR, BNIP3L, DUSP3, HLA-DRA, GRB14, GPATCH3, CD68, CACNB1, DCAF6, FDFT1, KDELR2, NRAS, FHL1, ASCL1, ASB1, AHR, CDKL5, ARF1, ATP5PD,
TMCO1, COL4A3, ADGRB3, SOS2, GLI1, AGXT, HK1, FBXO11, CDC16, HCN2, ASAP3, FRMPD4, PTK2, ELAVL1, MPC1, EPB41L2, GRM4, HNRNPH3, BTN3A1, AGGF1, TRAPPC6A, ID4, EFNA4, CNOT7, CCN2,
FOXG1, ATF4, FMO5, LMAN1, CD7, EVA1B, ART3, FGF18, CD86, PIK3R4, BCAR3, CTSE, CSTF1, JADE2, CD80, AKT3, CD164, FYN, CES3, B4GALT1, CDKN1A, CROCCP3, DHX9, PAICS, COLGALT2,
FER, CYP17A1, KIF14, DEGS1, ASF1A, OXCT1, BTG2, MSH6, CASP10, BCAT1, GPR161
